Gene list: UQCRC1
Species: Homo sapiens
Database: Harmonizome dataset LINCS L1000 CMAP CRISPR Knockout Consensus Signatures
Description: ubiquinol-cytochrome c reductase core protein I.  (NCBI Entrez Gene Database, 7384)
Link: https://ncbi.nlm.nih.gov/gene/7384
Set type: gene perturbation
Association: gene-gene associations by differential expression of gene A following perturbation of gene B
Measurement: gene expression by L1000 assay

Increased expression (250):
CHEK2, CASP10, ZDHHC6, AMDHD2, SIRT3, PDZK1IP1, SNX11, GLO1, IFITM2, GALNT6, NHERF1, ECI2, DIRAS3, ASF1B, TMT1A, DAPK1, MAT2B, LGALS13, LSM2, DCXR, BIRC5, MDFIC, RNASEH2A, CRLF1, RFC2,
IFITM1, RPS4Y1, ASH2L, NPM3, SERPINB1, CHMP6, RUVBL1, RPA3, POLE2, AKR1B10, AKR7A3, COG2, GATM, HOXB7, TMEM106C, TM9SF3, CFI, TSPAN8, POT1, BST2, IL32, PEX3, LRRC17, ECHS1, GSTP1,
EPHB2, FABP7, TK1, PTK2, TRMT5, PI3, ERAP2, FBL, CNOT4, SRR, GSTM3, PXMP2, COX15, VAMP5, CDCA4, GSTO1, AK4, AKR7A2, RPP30, ACAT2, DNAJA3, RCN2, CASP8, DHCR24, DCLRE1A,
OXSM, RPL36, ALDOA, CRIP2, PGGHG, TNFSF10, IL16, NUSAP1, HOXC6, SLC17A3, PAFAH1B3, ICAM3, SERPINB6, GEMIN2, FUT8, NUP37, PEX2, THYN1, GET3, GCA, DUOX2, SUV39H1, TMEM38B, NQO2, DLGAP5,
HSDL2, COMMD10, OAZ1, ERG28, PRDX2, POP5, KLF5, SLC35A5, GSTA4, SPRR2B, CD48, RPS5, STK17A, BATF3, TFPI, SNUPN, PSPH, CCNA2, SNRNP25, CD2, GOLM1, GYPC, IFITM3, CARHSP1, CXCL12,
JPT1, CALR, GSDMD, CCNF, LGALS4, MUC5AC, PLGRKT, CA2, RPL35, APOBEC3G, NUDT2, MSMO1, TYRO3, MYL6B, IGFBP2, REEP5, SELENOP, DMBT1, EIF4EBP1, GMDS, BDH2, CPS1, EIF3K, LIG1, DUSP22,
SULT1C2, TMEM14A, CPVL, PGAM1, SELENOW, GPR171, CAPNS1, CEP55, MALL, CARMIL1, PCNA, MOCS2, ENO1, ARHGAP19, ATP5MC1, PSIP1, ALDH18A1, HACL2, HMGN1, MYBL2, NOC3L, RPL35A, TDP1, PRF1, SPON1,
RWDD2B, GATD3, B3GNT1, IDE, SPRR1A, AIM2, HMGB2, NRGN, NIPSNAP1, HPF1, ARPC5, TTC1, NDUFB6, MXI1, FLOT2, DYRK4, VBP1, SKIC8, SPDL1, TCTN3, IGFLR1, SEMA4D, ELP4, COA1, NFU1,
SORD, MPP1, RHOA, EXTL2, PCLAF, ZNF428, HSD17B8, IL15, NAT1, ERAL1, RBM38, TFDP1, SNAP23, CSTF3, DCK, NUDT4, AURKB, ZBTB18, RAB29, TCTN2, TSPAN6, FXYD2, NES, VCAM1, GALNT10,
STMN1, IFRD2, ABHD10, RAB20, CNN2, BDH1, LSM4, QPRT, NUDT6, SIVA1, HMMR, OLFM1, PRKCH, CYP3A5, CUEDC2, MPI, BUB3, MICU2, RALB, FTO, HPRT1, ITGB3BP, TYMS, ABLIM1, SPINK5

Decreased expression (250):
APOD S100P SPOCK1 MAP7 DNMT3A FN1 S100A8 TIMP3 RGCC IRS2 TFPI2 TSPYL5 XIC CYP4B1 MX1 NEBL TOX3 ACSL1 AKR1C2 AZGP1 SEMA3C TMEM158 COL15A1 MIR22HG MSMB
ISG15 GOLGA8A EPCAM ANKRD11 FABP4 HSPA1A YBX3 PERP NBPF10 JAG1 GADD45A BTG1 IRS1 SCUBE2 NEFH MAOA COL4A5 FTH1 SERPINF1 THBS1 DLG5 AREG G0S2 CLGN COCH
EXPH5 GUCY1A1 ASAP2 BASP1 OSR2 CST1 RND3 TBC1D8 NT5E PLXNA1 GULP1 SNAI2 GEM PER2 GREM1 IGF2R MMP9 ZNF91 ZCCHC2 AHNAK2 KLHL24 ENOPH1 CCN2 MBL2 PEG10
IPO13 MAF PCDH9 DCN SAMD4A TACC2 ASPN AGAP1 ZBTB10 CNTN1 ALCAM THBD QPCT S100A9 PCP4 GLOD4 NXN POSTN WASL SCPEP1 TACSTD2 CEBPB CXCL13 TRPS1 TNFAIP3
GNAS KRT23 CHI3L1 CSRP2 FILIP1L CRISP3 AMIGO2 ZNF331 MAP9 CYP1B1 ABCA1 AKR1C1 TIMP1 HMOX1 NUAK1 PIK3CA SCG5 COBL PLPP3 SIK1 ABCG1 GPNMB KIAA0930 RFTN1 VEGFA
PTK2B RIN2 PBX3 IER5 NPIPA1 MLPH MGLL MT1X PSD3 INHBA IFI6 ZIC1 STK26 KIF1A PLPP1 BRD2 ARHGEF4 DYNLL1 KRT19 DPYSL2 IL1B CEL GSE1 MYH11 ZSWIM8
KLF11 IFI27 SPINT1 PHYH DST CTSD EDNRA EOGT ACTA2 SOD2 KCNK1 DDX3X PPM1H PLCB4 MYO1B CYB5R2 LEFTY1 A2M PKD1P1 TENT5A HLA-DQA1 LAMB1 ZNF12 VCL SPON2
SLC38A1 CDCP1 DUSP10 FHOD3 RRAGC GPM6B SCGB2A1 SEMA5A CTSK LIMCH1 USP7 BACH2 PLEKHM1 TAGLN PNMA8A ESRP1 NFAT5 GNA11 JMJD1C TRIM29 LGR5 NRXN3 RGS16 TUFT1 UBE2Q1
MITF CHRDL1 ETS2 ECM1 HDAC9 INSR FGF13 NRCAM BRD4 CDKN1A CD14 ROBO1 SLC39A6 PLPP2 ADCY1 MAFB PRAME IFRD1 VCAN AKAP1 NOTCH2NLA GPRC5A ADAM9 DMXL2 DNAJC6
MICAL2 AOX1 ADGRF5 SPRY2 SULF1 MAP3K5 SYNGR3 CFD ACTG2 CD9 KLHL21 MFAP5 PLA2G4C INAVA GPR87 DIP2C PELO SLC31A2 CD163 RUBCNL PLCB1 CXCL1 ZBTB16 ATP1A2 SPAG1
